Organism: Homo sapiens
Source: Harmonizome dataset CMAP Signatures of Differentially Expressed Genes for Small Molecules
Set type: small molecule perturbation
Association: gene-small molecule associations by differential expression of gene following small molecule perturbation
Measurement: gene expression by microarray

Increased expression (96):
ACAN ADORA1 AGTR1 AK1 AKAP1 ALDH3B1 ALDOB APAF1 ATP2B4 CATSPERB CCDC134 CD226 CEACAM6 CHD9 CRIP1 CXCR4 DLX6 DNAH9 EGFL7 ENTPD1 EPHA1 EPHB2 EXOC6B EYA1 FHL1
GALNT3 GATM GCNT3 GK GM2A GSTT4 HDAC6 HPGD ICAM1 ITGB1 ITPR2 JHY KCNC1 KCNIP1 KCNMA1 KDM8 L3MBTL1 LAMA4 MAFF MAP4 MDM2 NFKBIL1 NPR2 NRG1 NSD3
NUPR1 OLFM1 OR2F1 PCDHGA3 PDE4C PIK3IP1 PILRA PLEKHO2 PLK3 POPDC3 PTCRA QTGAL QTMAN R3HDM1 RAPGEF2 RETN RMND5A RUNX1 RUNX3 SECTM1 SERPINA6 SFI1 SLAMF8 SLC11A1 SLC15A1
SLC16A5 SLC35E2A SNTA1 SPPL2B ST6GAL1 SULT4A1 SYNGR3 TCP10L TENT5C TMOD2 TMPRSS2 TNFRSF8 TSPAN2 ULBP1 UPK3B USP46 VPS45 WDR33 ZCCHC24 ZFP36L1 ZIC3

Decreased expression (97):
ACSL4, ANP32A-IT1, ARHGEF17, ATAD5, ATP8B1, BAP1, BBC3, BHLHE41, BRINP2, C19orf73, CD302, CDKN2D, CHRM3, CORT, CPPED1, CTSK, CUEDC1, CUZD1, DOCK1, DPY19L1P1, DUSP2, EDAR, EPHX2, EVPL, FADS2,
FBXL2, FBXO4, FLJ11710, FRK, GMPR, GPNMB, GPR143, GRAMD4, H1-4, H2AC18, H3C2, H4C4, HERC6, HIRA, HMOX1, IFI6, IL22, ITGA10, KANSL1L, KATNIP, KLC2, LHX6, LIN7A, LIN7B, LMO2,
MAB21L4, MACF1, MAFB, MEFV, MPP3, MRM1, MRPL41, MTA2, NCALD, NME5, NOL10, OGFRL1, OR7E156P, PALS2, PDE12, PIM1, PMCHL1, PP14571, PRKCE, PSG4, PTPN14, RAB30, RNF122, RNF43, RPL10L,
SAV1, SCGB2A2, SCN1B, SEMA4D, SERPINE2, SIPA1L1, SLC12A5, SLC20A2, SLC9A1, SUV39H2, TFPI2, TGFBR3, TMEM158, TNFRSF14, TRAIP, TRIM36, TRPM4, UNC119, USB1, ZNF446, ZNF701, ZNF816

Set: imipramine-5440
